Organism: Homo sapiens
Source: Enrichr library LINCS L1000 Chem Pert
Set type: genes differentially expressed after treatment with a drug or compound
Resource: https://clue.io/

Up-regulated or higher (65):
OGT DNAH9 LMF2 RPA1 CACYBP RETREG2 VEGFA IL22RA1 EDA2R JAK2 NPEPL1 NRG1 ASRGL1 ARHGAP28 RTN3 MEAK7 DDX19A ASB4 CBFA2T2 IGHM DSG2 C5 DICER1 CLCN7 MNAT1
KBTBD11 TGM1 ABL1 ATP2A3 CCND2 SLC38A7 AGPAT5 CLPX XK RAD50 PLEKHH3 PKLR ZWINT IL6ST C2CD5 NOTCH1 NOX1 ARHGAP11A RPL18 WDR83OS RFX1 CRISP1 PPP1R14B BATF SQLE
EP400 TAF1A CDK2 DLGAP4 DDAH2 ADH5 CCL25 PLXNA1 TAX1BP1 CA12 NAXD OXA1L ITPR1 RREB1 ATP2C1

Down-regulated or lower (9):
DERA, BCR, ATXN7L1, FKBP4, BEX4, CD47, BLZF1, SMAD3, HTATSF1

Set: CPC015 HT29 6H-reserpine-10.0
